Gene set: CPC018 A375 6H-r(-)-2,10,11-trihydroxyaporphine-10.0
Species: Homo sapiens
Database: Enrichr library LINCS L1000 Chem Pert
Set type: genes differentially expressed after treatment with a drug or compound
Resource: https://clue.io/

Up-regulated or higher (13):
- IGHM (immunoglobulin heavy constant mu)
- FBXL6 (F-box and leucine rich repeat protein 6)
- SHB (SH2 domain containing adaptor protein B)
- BRD4 (bromodomain containing 4)
- LILRB3 (leukocyte immunoglobulin like receptor B3)
- KAZN (kazrin, periplakin interacting protein)
- MELK (maternal embryonic leucine zipper kinase)
- BCL7A (BAF chromatin remodeling complex subunit BCL7A)
- HSPH1 (heat shock protein family H (Hsp110) member 1)
- HRH4 (histamine receptor H4)
- APRT (adenine phosphoribosyltransferase)
- NCK2 (NCK adaptor protein 2)
- CALM1 (calmodulin 1)

Down-regulated or lower (21):
- AK2 (adenylate kinase 2)
- AKIRIN2-AS1
- AKR1A1 (aldo-keto reductase family 1 member A1)
- ANKRD10 (ankyrin repeat domain 10)
- ASXL2 (ASXL transcriptional regulator 2)
- ATP2C1 (ATPase secretory pathway Ca2+ transporting 1)
- ATXN10 (ataxin 10)
- BIRC5 (baculoviral IAP repeat containing 5)
- BLK (BLK proto-oncogene, Src family tyrosine kinase)
- CLN5 (CLN5 lysosomal BMP synthase)
- CST8 (cystatin 8)
- DDR2 (discoidin domain receptor tyrosine kinase 2)
- DNASE1L1 (deoxyribonuclease 1 like 1)
- EFCAB11 (EF-hand calcium binding domain 11)
- EPAS1 (endothelial PAS domain protein 1)
- FUBP1 (far upstream element binding protein 1)
- MYO10 (myosin X)
- PCBD1 (pterin-4 alpha-carbinolamine dehydratase 1)
- RUVBL1 (RuvB like AAA ATPase 1)
- SGF29 (SAGA complex associated factor 29)
- WASHC4 (WASH complex subunit 4)
